Organism: Homo sapiens
Source: Enrichr library LINCS L1000 Chem Pert
Set type: genes differentially expressed after treatment with a drug or compound
Resource: https://clue.io/

Up-regulated or higher (123):
AARS1, ABHD4, ACKR3, ALDOC, AMDHD2, ANO10, APOE, ARFIP2, ARG2, ARL4A, ASNS, ATF4, ATP6V0B, ATP6V0E1, BEX1, BSCL2, C1orf115, CALCOCO2, CARS1, CBR3, CCND2, CDK5RAP3, CEBPA, CEBPD, CHAC1,
CHI3L1, CHMP1B, CLDN10, CLGN, COXFA4L2, CPA3, CREG1, CTBS, CTSA, CXCL1, CXCL8, DACH1, DDIT3, DDIT4, DDX3Y, DEFB1, DHCR7, EIF1AY, EIF2AK1, EMC3, ENO2, ENPP4, EPCAM, EPHX1, FDFT1,
FOXO4, FTH1, GALNT12, GALNT3, GARS1, GBA1LP, GLRX, GNPDA1, GPC3, GPNMB, GSTA4, GULP1, GUSBP11, H1-0, H2BC12, H2BC5, HBB, HERPUD1, HMOX1, HOOK2, HSPA1A, HTATIP2, IDUA, IGKV4-1, IGL,
IMPA2, ITM2C, KDM5D, LAMP2, LXN, MAF, MAN1A1, MCOLN1, MSRB1, MUC1, MUC5B, MXI1, NEAT1, NEU1, NPTX2, NTS, NUPR1, PGGHG, PIM2, PLIN2, PLPP3, POU2AF1, PTX3, RARRES2, RGS1,
RPS4Y1, RRAGD, S100P, SAMSN1, SELENBP1, SELENOP, SLC12A7, SLC3A2, SLC6A8, SLC7A11, SQSTM1, SRGN, TM7SF2, TMT1A, TPP1, TSC22D3, VEGFA, WBP2, WDTC1, WIPI1, XPOT, YARS1, ZNF91

Down-regulated or lower (128):
ACOT9, ADAM10, AKAP12, ALDH1A3, AMIGO2, ANXA1, ANXA3, ARHGAP29, ASPM, ATAD2, BASP1, BCHE, BIRC5, CAMK2N1, CAV1, CAV2, CAVIN1, CCN1, CCNA2, CCND1, CCNE2, CCNF, CD24, CD44, CDC42,
CDC42EP3, CLEC2B, COL4A6, COTL1, CRYBG1, CST6, DKK1, DTX4, DUSP4, EFEMP1, EGR2, EIF5A, ELK3, EMP1, EZR, F3, FABP4, FGFBP1, FHL2, FLNA, FLNB, FN1, FOSL1, FXYD5, GADD45B,
GAL, GPRC5A, GRB7, GUCY1A1, HES1, HOXB7, IER3, IGF2BP3, IGFBP6, IGFBP7, ITGA4, ITGA6, ITGB5, ITGB6, KCTD12, KIF20A, KRT17, KRT81, LAMB1, LGALS1, LGALS3BP, LPL, MALL, MAP4K4, MARCKS,
MELK, MGLL, MICAL2, MKI67, MYBL1, MYOF, NFIB, NR2F2, NRIP1, NRP1, NT5E, PBK, PDLIM2, PLAT, PMEPA1, PPARG, PRKCD, PSMB8, PUDP, RAD23B, RBM3, RRM2, S100A10, S100A2, SCEL,
SEMA3C, SEPTIN9, SERPINB2, SLC16A3, SMC1A, SMC4, SNRPE, SPTBN1, SRI, TAGLN2, TFPI2, TGFBI, TGFBR2, TGM2, THBS1, TIMM13, TM4SF1, TMSB15A, TOP2A, TPM1, TPM4, TUBB2A, UPK1B, VTCN1, WWTR1,
XIST, ZBED2, ZFP36L1

Set: LJP006 BT20 24H-canertinib-10
